Organism: Homo sapiens
Source: Enrichr library LINCS L1000 Chem Pert
Set type: genes differentially expressed after treatment with a drug or compound
Resource: https://clue.io/

Up-regulated or higher (73):
ZZEF1 ITFG1 SMC1A CASKIN2 LOXL1 APEH HSPH1 BAP1 BAG4 APBA1 C1orf35 C5 GPR137B LYRM1 IGHM MELK MBNL1 ELAC2 HSP90B1 SLC27A3 TRIM13 CLDN15 DMWD HEMK1 DNAH9
ANKRD12 KLHL21 CD81 ALDOB ASRGL1 APOE EP300 AMT EPOR BMP10 UBQLN2 EDEM3 ERGIC3 USP14 GULP1 CDHR1 COPZ2 SH3BP5 CPN2 VWA7 ARIH1 PKP3 ZNF839 ATP6V0E1 TMEM231
C11orf71 UBE2C SYNGR3 TMEM258 PRCP ZNF586 CCL25 C6orf62 CLN3 ZZZ3 MBNL2 ABCA1 DICER1 AOX1 FAM149B1 HEBP1 RPAP1 ADH5 HLTF PTK2B HERC6 ERLIN1 BNC2

Down-regulated or lower (29):
- AAGAB (alpha and gamma adaptin binding protein)
- ABCC5 (ATP binding cassette subfamily C member 5)
- ACO2 (aconitase 2)
- ANK2 (ankyrin 2)
- ATP6V0C (ATPase H+ transporting V0 subunit c)
- BABAM2 (BRISC and BRCA1 A complex member 2)
- CACNB2 (calcium voltage-gated channel auxiliary subunit beta 2)
- CD164 (CD164 molecule)
- CDC42EP4 (CDC42 effector protein 4)
- CDK16 (cyclin dependent kinase 16)
- COL4A1 (collagen type IV alpha 1 chain)
- COX7C (cytochrome c oxidase subunit 7C)
- FTSJ1 (FtsJ RNA 2'-O-methyltransferase 1)
- FUT9 (fucosyltransferase 9)
- GABBR2 (gamma-aminobutyric acid type B receptor subunit 2)
- GSTK1 (glutathione S-transferase kappa 1)
- HOXB8 (homeobox B8)
- IL12A (interleukin 12A)
- ITGB4 (integrin subunit beta 4)
- LOC100508797
- LSR (lipolysis stimulated lipoprotein receptor)
- MPP3 (MAGUK p55 scaffold protein 3)
- MTCL1 (microtubule crosslinking factor 1)
- OGDH (oxoglutarate dehydrogenase)
- PUS7L (pseudouridine synthase 7 like)
- TRAM2 (translocation associated membrane protein 2)
- ZWILCH (zwilch kinetochore protein)
- ZXDB (zinc finger X-linked duplicated B)
- ZXDC (ZXD family zinc finger C)

Gene set: CPC010 MCF7 6H-BRD-K06765193-10.0
